Set: CPC006 A375 6H-arachidonyl trifluoro-methyl ketone-80.0
Species: Homo sapiens
Database: Enrichr library LINCS L1000 Chem Pert
Set type: genes differentially expressed after treatment with a drug or compound
Resource: https://clue.io/

Up-regulated or higher (85):
FOXC2, ADAMTS7, FNBP1, AP2S1, REEP5, POLD4, EI24, PRCP, DYSF, COL10A1, ADH5, HYMAI, CYLD, IGHM, ALDH1A3, HSPH1, PPP2R5D, DPM2, TCERG1, HOMER2, C11orf71, BTNL2, ABRAXAS2, CCNA2, PAGR1,
ARID4B, COIL, AURKA, KLK3, ZNF586, AK2, BAP1, BSPRY, GPR107, CCND1, DSG2, TAF4, KIF5C, HTATSF1, CCDC59, CCKBR, NOS3, NPRL3, P4HA2, AKAP9, CDH3, BCLAF1, NPHP4, AQP1, HEMK1,
COPZ2, CORO1A, HNF4G, HSP90B1, ZNF512B, PTK2B, REG1CP, ICAM3, TGFB2, ANKRD36BP2, CCL25, OR10H2, C5, RASGRP2, GAPDH, NPBWR2, CBLL1, ELAC2, HSD17B11, AASS, UBE2C, EGFR, MNAT1, C2orf42, NREP,
ANKRD10, APOE, DICER1, CALM3, RHOV, LAP3, IGFBP1, UBQLN2, ADCYAP1, CLEC16A

Down-regulated or lower (18):
- COPB2 (coat protein complex I subunit beta 2)
- CD27 (CD27 molecule)
- POP4 (POP4 ribonuclease P/MRP subunit)
- LINC01565 (long independently transcribed non-coding RNA 1565)
- STAT5B (signal transducer and activator of transcription 5B)
- ALDH6A1 (aldehyde dehydrogenase 6 family member A1)
- CD55 (CD55 molecule (Cromer blood group))
- CLUL1 (clusterin like 1)
- LPGAT1 (lysophosphatidylglycerol acyltransferase 1)
- APOA1 (apolipoprotein A1)
- H2BC8 (H2B clustered histone 8)
- ATP6V0A2 (ATPase H+ transporting V0 subunit a2)
- CDC34 (cell division cycle 34, ubiquitin conjugating enzyme)
- EYA2 (EYA transcriptional coactivator and phosphatase 2)
- EBP (EBP cholestenol delta-isomerase)
- HLA-DMA (major histocompatibility complex, class II, DM alpha)
- CNTNAP1 (contactin associated protein 1)
- ELP5 (elongator acetyltransferase complex subunit 5)
